Organism: Homo sapiens
Source: Enrichr library LINCS L1000 Chem Pert Consensus Sigs
Set type: genes differentially expressed after treatment with a drug or compound
Resource: https://maayanlab.cloud/sigcom-lincs/#/Download

Up-regulated or higher (247):
BHLHE41, ACTG2, FABP5, CXCL1, FNBP1L, ROBO1, GNL2, AGR2, KRT13, KRT7, MSMB, PIP, AK4, MBD2, RUFY2, OLFM1, FCGBP, PTN, PTHLH, LAPTM5, GASK1B, MPZL2, COTL1, THEMIS2, TSPAN3,
CD36, PDLIM5, TFF1, FN1, MYBPC1, DLG5, FABP4, MNDA, MAN2B1, CFD, TLR4, LPAR1, GABRE, SCNN1A, PTP4A1, RASSF2, ITM2C, ABCA1, FSCN1, IL33, KLHL2, ALOX5, HOMER3, TIMP3, PADI2,
ACYP2, SIK1, NEBL, SLC22A4, VRK1, ESRP1, MEIS1, DHCR24, TAF12, ACTA1, LAMB1, GMDS, QDPR, FTH1, PCDHGA3, SYNM, MBP, FKBP11, SCUBE2, CPA3, SAP18, MUC5B, SIRT3, CDV3, CA2,
HSPA1A, IGF2BP3, S100P, CRABP1, MUC5AC, TM6SF1, MANBA, TRAPPC3, EAF2, RGS1, DUSP1, SHB, PLN, RET, CACNA1D, TXNDC9, PAK1, POLR2L, PLLP, UBAP2, CYBA, ADAM28, PABPC4, MAP7, DIAPH2,
PRR4, NOVA1, SEMA3B, PER2, NACC2, LDB3, MYL6B, BLNK, SPRR3, CLCA2, DDX42, SNX1, TGFBR2, KRT23, DACH1, MKNK2, WWC1, UPK1B, CHST1, SLC24A3, KRT15, STAB1, ZNF721, WT1, HSPA14,
RTN3, RAP2A, USP9Y, PCNA, GPATCH8, DLK1, CNOT4, ANOS1, GAS1, BASP1, TAF9B, CHRDL1, CSTA, CST7, CYP4B1, TNIK, GALNT14, NDUFA8, ID1, EIF1AY, RARRES1, CD48, DNAJC3, TENT5C, NTRK2,
C3, LIMCH1, PRPF4, FYB1, IMPACT, CX3CR1, TSPAN4, KLHL21, MNAT1, RPP38, FIP1L1, CAMK2N1, ATP2A2, RYBP, NPIPB3, EIF4G1, PTP4A2, TFF3, SELENOP, PLK2, NR1D2, LTBP1, ZMYM2, TMED3, RPS4Y1,
PER3, FBXO11, MPO, COL4A5, PIK3C2B, COPS7A, COL4A6, PBX1, KDM5D, BTG3, AMPD1, TIGAR, AQP3, NFYB, THBD, SKP2, CXCL14, CA9, SCGB2A2, HSPA2, TCN1, SIX1, ATP8B1, DHRS2, TCIM,
CAPN6, KLHL41, CYTIP, SRI, TFAP2C, SLC2A5, STATH, YBX3, TNC, ECPAS, SSR4, FTO, FNDC3B, SAP30, SCG2, TBC1D8, HSDL2, EOGT, EPAS1, TOX3, GPX1, MRPS16, MYCBP, SAMSN1, RUNX3,
TOR1A, TF, TPM2, CXADR, EDF1, CTNND1, DDX3Y, VASH2, SLC6A8, TLR7, CKS2, ZNF652, ZBTB38, ADM, PDE10A, FAM107A, MUC4, SCGB2A1, BPHL, TMEM63A, RBM34, NDUFA6

Down-regulated or lower (248):
ABCB4, ACKR3, ACP5, ADAMTS1, AKT3, ALDH1A2, ALDH2, AMIGO2, ANKRD10, AOC1, APLP2, APPBP2, ARG1, ARHGAP29, ASL, ATF3, ATP6V1D, AXIN1, BANK1, BEX1, BGN, BTBD3, BUB1B, C6, C7,
CALCOCO2, CANT1, CCDC92, CCL17, CCL20, CCN1, CCNG2, CCT3, CD1A, CD1B, CD1C, CD1E, CD3E, CD81, CD82, CD83, CDC45, CDH2, CDIPT, CDK5RAP3, CDKN2A, CDKN2C, CDO1, CFI, CFTR,
CHAC1, CHI3L1, CHMP7, CIT, CLDN3, CMTM6, COL6A1, COL6A2, COLEC11, CPM, CRK, CTSK, CX3CL1, CYP27A1, CYP27B1, CYP3A7, DCN, DCT, DEPP1, DHX40, DKK1, DNAJA3, DNAJB6, DUSP11, ECH1,
EFR3A, EGR3, EIF3B, ELN, ELOVL4, ELOVL5, ENAH, EPHA3, EPHX2, EPS8, ESYT1, FEZ1, FLG, FSD1, FXYD2, FZD6, G0S2, GATM, GHITM, GHR, GOLPH3, GOLT1B, GPI, GPM6A, GPRASP1,
GSAP, GSPT2, GULP1, HAPLN1, HBB, HLA-DPB1, HNRNPA0, HOPX, HOXB7, HOXC6, HSD11B1, HSPA12A, HSPD1, IARS2, ID4, IFI27, IFI35, IFI6, IGFBP1, INHBA, IRF8, ISLR, JUND, KDM5C, KLHDC2,
KMO, KRT1, KRT2, LAMP5, LDOC1, LEF1, LGR5, LMO2, MAOA, MAOB, MAP3K3, MARCO, MCOLN1, MICAL2, MINK1, MKNK1, MPP1, MRPS35, MT1E, MT1F, MT1G, MT1H, MT1HL1, MT1M, MTMR11,
MX1, MYBL1, NCAM1, NDFIP1, NEK7, NIPSNAP1, NOTCH2, NOTCH3, NRCAM, NUDT11, NUP85, NUPR1, OLFM4, PCBD1, PCK1, PDGFRA, PDHX, PDZRN3, PENK, PKIG, PLBD1, PLD3, PLS3, PRKAR1A, PRMT1,
PRPH, PRSS3, PSAT1, PSMD8, QPCT, RELB, RELN, RGS2, RHBDF1, RND3, S100A12, SCML1, SCML2, SERINC1, SERINC5, SERPINA5, SERPINE2, SEZ6L2, SFTPA2, SFTPB, SIAH2, SIDT2, SLC25A1, SLC39A14, SLC47A1,
SLC4A4, SMAD7, SMC1A, SMG8, SMTN, SNX10, SOCS1, SOX9, SPR, SPRY1, SSBP2, ST3GAL5, STAT6, STUB1, TATDN2, TDRD7, TM7SF2, TMEM147, TMEM176A, TMEM176B, TMEM43, TMSB15A, TOMM34, TRAPPC6A, TRIM28,
TRIM37, TRPV2, TSC22D1, TSPAN7, TYRO3, UBA2, UCHL1, UGT2B28, USP18, VAT1, VPS41, VTCN1, WASHC4, WBP1L, WDTC1, XAF1, YIF1A, YWHAB, ZBTB10, ZFPM2, ZNF304, ZNF586, ZSCAN18

Gene set: Antazoline
